# hepatocellular carcinoma DOID-684 human GSE58208 sample 735

Organism: Homo sapiens
Source: Enrichr library Disease Perturbations from GEO
Set type: genes differentially expressed in disease samples or models against controls
Resource: http://www.ncbi.nlm.nih.gov/geo/

Up-regulated or higher (455):
ABLIM3, ACADVL, ACIN1, ACRBP, ACTN1, ADA2, ADIPOR1, ADM, AGPAT1, AKAP19, AKT1, ALOX12, ANXA6, AP1M1, AP2B1, AP2M1, AP5B1, APOBEC3B, AREG, ARFGAP2, ARPC4, ARRB2, ASAP2, ASCC2, ATP2B1-AS1,
ATP6AP1, B4GALT5, BAK1, BAP1, BCL7B, BEND2, BEX3, BSCL2, C19orf33, C1orf198, C8ORF60, CA2, CABP5, CAPNS1, CAVIN2, CCDC92, CCL20, CCL3, CCL4, CD151, CD81, CD83, CDA, CDC37, CDK2AP2,
CEACAM8, CFH, CHKB-CPT1B, CLEC1B, CLIC3, CLN3, CLU, CMTM5, CNNM3, CORO7, COXFA4L3, CPA3, CPNE1, CPNE5, CSF3R, CSRNP1, CSRP1, CST7, CTDP1, CTDSPL, CTNNAL1, CTSA, CTSD, CTSW, CTTN,
CXCL10, CXCL16, CXCL2, CXCL3, CXCL5, CXCL8, CYAT1, DBNL, DDIT4, DDX11L2, DDX3Y, DGAT1, DMTN, DNAJB1, DRG2, DUSP1, DUSP2, DUSP5, DYSF, EGF, EGR1, EHD3, EHD4, EIF1AY, EIF2AK1,
ELOVL7, ENDOD1, ENO2, EREG, F13A1, F3, FAR2P2, FAXDC2, FBXW5, FCGRT, FERMT3, FFAR2, FKBP1B, FLJ32255, FLNA, FOSB, FOXO3B, FRMD3, G0S2, GAA, GADD45B, GET3, GFI1B, GLDC, GMPR,
GNAI2, GNAZ, GNB2, GNG11, GNGT2, GP6, GP9, GPI, GPR108, GPS1, GRAP2, GRB14, GRINA, GRK6, GZMH, H2AC11, H2AC18, H2AC6, H2AC8, H2BC10, H2BC11, H2BC12, H2BC12L, H2BC21, H2BC4,
H2BC5, H2BC7, H2BC8, H2BC9, H3C10, H4C8, HBA1, HCK, HDC, HGD, HGS, HK3, HLA-DRB4, HMG20B, HNRNPL, HPCAL1, ICAM1, ID1, IDH2, IER3, IFI27, IFI35, IGF2BP3, IGHG2, IGHG3,
IGHV3-23, IGHV3-48, IGHV4-31, IGK, IGKC, IGKV4-1, IGL, IGLJ3, IGLL3P, IGLV1-36, IGLV2-11, IL1B, IL32, IL6, ILK, IRF1, IRS2, IRX3, ITGA2B, ITGB3, ITGB7, ITM2C, JUN, JUNB, KDM5D,
KIR2DL2, KIR2DL5A, KIR2DS1, KIR2DS2, KIR2DS3, KIR2DS4, KIR2DS5, KIR3DL1, KIR3DL2, KIR3DL3, KIR3DS1, KLF6, LAG3, LCN2, LCP1, LILRA3, LINC00115, LINC00487, LINC01002, LOC100130938, LOC100133862, LOC100287927, LOC100288617, LOC100506979, LOC100507025,
LOC100507525, LOC283270, LOC286087, LPAR4, LRRC25, LTBP1, LTF, LY6E, LY6G5C, LY6G6F, MAD1L1, MAF1, MAFF, MAP3K7CL, MAP4K1, MAP4K2, MAP7D1, MARCHF2, MARCO, MATK, MAX, MCM5, MCRS1, MCUR1, MED15,
MEIS1, MEPCE, METRNL, MGAT4B, MGLL, MLH3, MLST8, MMD, MPND, MPP1, MPST, MRPS2, MS4A3, MT-ND6, MTURN, MXRA7, MYL9, MYO1G, MZB1, NAT8B, NBEAL2, NCF1, NCF1C, NEU1, NFE2,
NFIL3, NFKBIA, NFKBIE, NFKBIZ, NINJ1, NINL, NLRP3, NOL12, NR1H2, NR4A2, NRBP1, NRGN, NUAK1, OASL, OLFM4, ORAI1, OVOS2P, P2RX1, P2RX4, P2RX7, P4HB, PDE4B, PDGFRB, PDLIM1, PDZK1IP1,
PEAR1, PEF1, PER1, PF4, PF4V1, PFKFB3, PGRMC1, PHF1, PHLDA2, PIM3, PIN1, PIP4P1, PKM, PLAAT1, PLAUR, PLEKHO1, PLK2, PLK3, PLOD2, PNPLA6, POLR2E, POR, PPIF, PPM1M, PPP1CA,
PPP1R14A, PPP1R15A, PRF1, PRKAR2B, PRKCD, PRMT2IP, PROS1, PRTFDC1, PTGS1, PTX3, PVALB, R3HDM4, RAB1B, RAB5C, RABGGTA, RALY, RASA4CP, RBM38, RELB, RELT, RGS1, RGS9, RHBDD2, RHOBTB1, RHOG,
RNF24, RPS4Y1, RPS6KA1, RRAS, SASH3, SCGB1C1, SCN1B, SDC4, SEC14L5, SELP, SELPLG, SEPTIN5, SERPING1, SERTAD3, SH3BGRL2, SH3BGRL3, SIAH2, SIGLEC1, SIPA1, SLC10A3, SLC15A3, SLC24A3, SLC25A1, SLC25A39, SLC27A3,
SLC2A14, SLC35A4, SLC35B2, SLC3A2, SLC44A2, SLC47A1, SLC75A1, SLC7A5, SMIM3, SMIM5, SNAI3, SNCA, SPARC, STARD3, STAT3, TAGLN2, TCN1, TEN1, TENT5C, TGFB1I1, THBS1, TIMP1, TLE5, TMEM120A, TMEM140,
TMEM158, TMEM185B, TMEM40, TMEM45A, TMEM91, TNF, TNFAIP3, TNFRSF17, TNFSF4, TP53INP2, TPD52L2, TRBV27, TREML1, TRIM58, TSPAN33, TSPAN4, TSSC4, TTC7B, TTYH3, TUBB, TUBB1, TUBB3, TUBB4B, TXLNGY, TXNDC11,
TXNDC5, TYMP, UAP1L1, UBE2M, UBE2S, UBL7, UQCRC1, USF1, USP11, USP9Y, UTS2, VPS37B, VPS39, VSIG4, WARS1, WASF3, WBP2, XK, XXYLT1, YKT6, ZAP70, ZC3H12A, ZFAND2A, ZFC3H1, ZFP36,
ZNF185, ZNF282, ZNF324, ZNF581, ZYX

Down-regulated or lower (145):
ABCD2, ADAM1A, AGPAT5, AHSA2P, ALDH8A1, ANKRD46, ARL13B, ARMCX1, ASF1A, ATF1, ATG4C, BBS2, C1orf220, CAMK4, CCDC66, CCNT2, CCR2, CEP192, CHRM3-AS2, CLIC2, DACT1, DEPDC7, DNAAF2, DSC1, EDEM3,
EGR2, EOLA1-DT, ESCO1, ETS1, FHIT, FPGT, FZD6, GABPA, GIMAP4, GIMAP6, GIMAP7, GIN1, GPR34, HNRNPF, HNRNPH1, HSPH1, ICOS, ITGA6, KIAA1586, KLHL24, LEF1-AS1, LEO1, LIG4, LOC100131541, LOC100132741,
LOC100288656, LOC100506661, LOC100506856, LOC100507281, LOC100507397, LOC100507492, LOC100507557, LOC100510495, LOC100510649, LOC101928140, LOC158863, LOC200772, LOC285628, LOC389834, LRRN3, MALAT1, MAP3K1, MAP4K3, MICU3, MINPP1, MRPL39, MSH2, NAA25, NELL2, NOG,
OR52K3P, PAX8-AS1, PEX1, PLA2G7, PLGLA, PLS1, PP12708, PRKCQ-AS1, PRKXP1, PRMT6, PROK2, PSPH, PTAR1, PTGR2, RBAK, RBL2, RBM26-AS1, RNF157-AS1, RPS26, S1PR1, SENP7, SGPP1, SIGLEC17P, SIRAL2, SKIC3,
SLC35A5, SNX16, STK26, SUPT16H, SYNC, TAF1A, THEMIS, TIPE2, TMA16, TMEM168, TPR, TRAT1, TRMT1L, TSIX, TUT4, USP3-AS1, VMP1, WDR5B, WDR89, WSB1, XIST, YAE1, ZBTB6, ZC3H11A, ZFR,
ZKSCAN4, ZNF141, ZNF146, ZNF200, ZNF204P, ZNF217, ZNF227, ZNF253, ZNF30, ZNF322P1, ZNF404, ZNF441, ZNF468, ZNF571, ZNF680, ZNF683, ZNF818P, ZNF850, ZNF879, ZNG1F

Study: GSE58208
